Procaine
Homo sapiens, Enrichr library LINCS L1000 Chem Pert Consensus Sigs

Set type: genes differentially expressed after treatment with a drug or compound
Resource: https://maayanlab.cloud/sigcom-lincs/#/Download

Up-regulated or higher (245):
WIPF1, AKAP12, ARNT2, IFI44L, HEY1, ID1, SCD5, NUCKS1, THBS2, FZD5, SFTPA2, CPE, RELN, PCGF3, AQP3, VAMP1, APOL1, COL7A1, TENT5A, SEMA5A, PIEZO1, RNASET2, LARP1, TUG1, CYP4B1,
CD36, CPS1, HERC2, WASHC4, AGL, ZNF512B, ETV1, FUBP1, ABCA1, GALC, VSNL1, VWF, ALDH3B2, CCDC86, TCN1, NID2, STAG3, NTRK2, JAG1, ASPN, IFI27, MAGEA1, VAV3, AIM2, SLCO4A1,
FBXL12, MKNK2, CXCL9, CA2, ASPM, INA, PRAME, CTSK, AP1G2, SLC39A4, ADRM1, ADM, NREP, CHD1L, KTN1, NFASC, MX1, NEFH, LEPR, LY75, SHOX2, LY6D, LAMA4, A2M, SNAP25,
EGFL6, NNMT, BCAS1, LAMB1, KYNU, VEGFA, NTM, GABRE, BCAP31, ENOPH1, COL15A1, PCYOX1L, ZDHHC17, MAGEA4, TFAP2C, STC1, DICER1, AKR1B1, ITGA6, ISG15, LIMCH1, ALCAM, PPARG, NETO2, NR3C1,
AATF, ADGRG6, PLXNA1, PTGES, LGALS3BP, NEBL, CHST2, SLC2A1, PFKP, KRT13, LAMB3, DHRS2, MAGEA6, HMGA2, NR2F6, MXRA5, NFATC3, KRT14, EGLN3, STMN2, ANOS1, KRT7, PURA, CCNF, SLC17A6,
MFSD12, LRRN3, SPARC, SEPHS1, AURKB, DENND1B, PVALB, L1CAM, PHF10, SNX5, NOTCH3, FASN, RAB25, PIGB, PLEKHM1, ITGA3, COL5A2, COL16A1, SRRM2, TFRC, CDC25B, EEF1A2, RUFY3, NR2F1, ETS2,
LOXL2, CAV1, MID1, CSTA, NLRP2, CD82, NMNAT2, PCLO, HBB, CIAO3, YTHDF1, FCN3, SCG2, PDE8A, UCP2, ADGRL2, KCNJ16, CES3, NBPF10, ARHGEF40, BTBD3, HNRNPH3, CXCL14, ABCA3, LUM,
MX2, NCAPD3, CPOX, CLEC2B, TRPV2, TP63, TAF15, ALDH5A1, FABP4, CHN1, KRT19, ITIH5, NUP85, NAV2, PRSS21, MTCL1, DTL, PARP4, CXCL2, ALOX5, PTPRM, GPNMB, FGFR2, DPY19L1, FABP5,
POSTN, CHGB, LGR4, SMAD1, TACC3, PTGER4, MAGEA12, PPOX, CXADR, IGF2BP3, CCNE1, CD40, GNG11, CAV2, HSPG2, TNS3, BSCL2, FOXM1, MAF, EIF5A, CCNB2, CHRNA3, MARCKS, CADM1, FKBP4,
MGLL, AHNAK2, THBD, POU2AF1, CCNB1, DCLRE1C, TIMP3, TOP2A, PFDN4, KCNK3, SV2B, COL4A1, GALNT3, MAGEA3, GNAS, COQ8A, ARHGEF4, FXYD3, GNAQ, FOXE1

Down-regulated or lower (248):
LTA4H, CSRNP2, HPSE, PENK, ARPP19, ECI2, RBP1, LDLRAD4, STK26, BPHL, PTGS2, CD200, SERPINB1, RHOB, CGRRF1, TGFBR2, ANXA9, NPY1R, AMIGO2, APOD, CYBRD1, TNFSF13, ACTC1, RGS2, SPON1,
HSPA1A, RBBP5, TOX3, CALHM2, NUDT4, RPIA, CFI, CREM, BIN1, COX15, BBOX1, DES, TLK2, FCER1G, SLC7A7, AK1, AGR2, ZDHHC6, TAB2, PLEKHF2, GGPS1, MSMO1, FABP1, AK4, ANXA5,
RIPOR2, PSTPIP2, CRYAB, GSTA1, GABARAPL2, MYB, SAMHD1, SORBS1, MAMLD1, CKS2, HSD17B11, CEACAM1, CD9, FLI1, RHOC, GASK1B, MYO6, KDM5D, PDLIM3, ABCB1, ARL4A, TSPAN6, PAPSS2, FCGR2C, HMOX1,
CHAC1, MS4A4A, ABHD4, CASP10, AP1S2, CRLF1, MICB, TNFSF10, CRISP3, TMF1, KRT23, PTGIS, MLLT3, AUTS2, FLRT2, AMACR, CCDC6, GADD45G, YPEL5, NSG1, DACH1, TMOD3, MGP, PPP2R2A, ERG,
SORBS2, MRPS30, ALDH1A1, NLK, EFHD1, HIP1, ARID4B, CP, PMAIP1, EMX2, PROM1, TLR4, SPP1, IFITM1, CAST, TPD52L1, SELENBP1, MMP7, CNOT4, DAPK1, CITED2, DCPH1, ALB, KLK5, CA12,
PLBD1, KRCC1, PTPRO, ZNF410, RPS4Y1, REEP1, MMRN1, CXCL6, LTF, CRCT1, SNCA, EFNB3, DUSP6, HSPA2, ARL8B, TSPAN8, CRIP1, ATP6V1D, SLC25A14, CD69, PLCL2, CNN1, IGFBP2, TM4SF1, PLK2,
ESR1, CDK17, GATA6, SLC44A4, TNNT1, HSPH1, SESN1, ANO3, METRN, ECM1, MOSPD1, BAG2, CD55, RAMP1, CAP1, CSRP1, HIPK3, RAB8B, LGALS4, NPTX2, MCUB, EIF1AY, TANK, KCNMB1, ENPP1,
GMPR, SIRT3, NFATC4, SERPINA5, RAB11FIP1, WT1, ACOX2, ZBTB18, MAP3K8, LYRM4, ATP6V0D1, ZBTB38, CCN2, ABLIM1, PIPOX, CAP2, FPR1, RORA, AZGP1, TNFAIP3, ARF4, CALB1, IFITM2, HSPA8, FKBP14,
SPIN1, VAMP8, SERPINE2, ATP6V1G1, FIS1, BMX, RMND1, S100A8, ITGAM, CEACAM5, GPR88, FCGRT, RNASE1, ME1, LST1, CPVL, CD300A, DNALI1, KLHL23, B9D1, FAM117A, VSIG4, RARRES1, SLC12A2, ST6GAL1,
MEF2A, WIF1, UGCG, PAK1, ACAA2, ELP5, RBP4, CDC42EP3, NUDT9, GATA3, TRAF5, RLF, PAWR, SAT1, UGDH, PPP1R1A, DNAJB9, DDX3Y, TFAM, PUF60, CALR, CX3CR1, CTSZ
